Organism: Homo sapiens
Source: Harmonizome dataset LINCS L1000 CMAP CRISPR Knockout Consensus Signatures
Set type: gene perturbation
Association: gene-gene associations by differential expression of gene A following perturbation of gene B
Measurement: gene expression by L1000 assay

Increased expression (250):
SLC19A2, DEGS1, BCHE, GOLGA8A, CLEC11A, EPS8, PROS1, FIS1, ALCAM, ADAT1, CXCL9, PIK3CD, NKG7, ZBTB18, PAN2, DCXR, TNFRSF10B, ARHGAP29, NVL, SLC20A1, EGR3, GZMK, UGCG, RGS4, TFF1,
CDC20, ANXA10, SUCLG2, PLAAT3, FAM111A, DDAH1, PLAAT4, NHS, TOX3, ALDH9A1, EEF1A2, SHCBP1, DNAJA3, SPG7, HOXC6, IKZF1, PTK2, FASN, DGLUCY, TBC1D9, TCN1, PTGER3, ACSL1, CROCCP2, CCNB2,
CXCL12, PIEZO1, CITED2, LY6E, CCL5, METRN, RAMP1, PLA1A, RUFY3, NT5E, GPX1, PCGF2, PYCARD, P4HB, AP1G2, TBC1D4, GULP1, BST2, SLC25A14, C2CD2, PLXNB2, AMIGO2, DCPH1, ZCCHC24, TFF3,
RDH11, ELK3, TIMM9, ZCCHC14, MS4A6A, PLK1, PKD2, SLC3A1, DKK1, GOLGA8H, GLG1, C2CD5, CRISPLD2, GPRC5B, IRF8, SAMD4A, ARHGEF10, CEL, MINPP1, PLK2, P2RY14, MLPH, AKAP12, ITGA4, TSPYL2,
SMS, P2RY13, STK39, CCL19, TRMT13, GABBR1, HAL, ERI2, USP32P2, ERLIN2, SLCO4C1, VPS13C, OFD1, ALG13, SCUBE2, TSPAN4, TESC, TJP2, ABCC4, SLC25A37, FBXO28, SLC39A14, TBCD, APMAP, APOD,
NPY1R, TMX4, RNF128, KLF2, METTL17, BRCA1, SIDT2, KDM6A, MFAP3L, VCAN, ZWINT, NLGN4X, MICALL2, ZNF267, F12, GNG10, ADO, LAT2, ACADVL, TRIB2, ABHD10, C7, EVI2A, SH2B3, OCRL,
GREM1, DHRS2, CHRDL1, PFKM, RAB13, SACS, RACGAP1, DPM3, GSDME, TLR4, FAM3C, LY96, ENTPD4, PRPS2, PRC1, FXYD2, SFRP1, ECI2, PRRG1, SHTN1, ZNF580, CPOX, KIF18B, RUFY2, IGF1,
ATP6V1D, ELF1, PROM1, PTCH1, MBD1, TMT1A, PFKL, MTHFD1, EI24, COL10A1, SMARCA2, WDR13, MAGED1, GALNT10, SLC1A1, SOAT1, PLAT, TMED5, TM4SF4, AP2S1, CLGN, ZBTB20, KLHL3, STX16, CSGALNACT1,
TMEM255A, FGL2, BCL2L1, CDC42EP3, PPP1R7, VEGFC, RGS1, CCR2, MOSPD1, USO1, NAA16, LRP8, ELANE, MT2A, PPP3CA, GCC2, LY86, MGST2, RADX, RNF144A, IL7R, RAB17, FAM13A, RNF6, NBEAL2,
LDOC1, LMO2, MMP11, MICU2, TM7SF2, WDFY3, KCNJ16, EGR2, INTS6, ANXA9, TNIK, DPYD, TMPRSS4, TCTA, TRAPPC2L, ADGRF5, MDFIC, DACT1, SH3BP4, RBM47, WASF1, ST3GAL6, SDR39U1, ATM, SRGN

Decreased expression (249):
SSBP2, MAP7, SELENOP, AQP3, KRT5, RGCC, AKR1C3, KRT13, AUTS2, GNAS, CEACAM5, FABP5, AKR1C2, TM4SF1, ADM, ANGPT1, KRT6A, CADM1, AOC1, S100P, MALL, SPRR3, SRC, SERPINB5, SIRT3,
NEBL, IFITM1, CEACAM1, GPRC5A, TPM4, ABLIM1, GJA1, S100A2, EMP1, ELN, AGR2, CLCA4, GLUL, FGFBP1, MMP10, DSG3, LAMP3, HSPA2, FAM107A, SPON1, KRT16, NRCAM, TPD52, HEBP2, CPA3,
PI3, PERP, SLC39A8, AKR1C1, MMP12, SPINK2, KRT19, ANXA1, DACH1, CLIC5, CEACAM6, IL13RA2, SPINK5, SLPI, A2M, SCGB1A1, SDC2, PLPP3, KRT6B, F3, KRT15, MCOLN1, MGLL, SERPINB2, TUBB2A,
ITGA8, CD59, LCP1, CRABP2, NPR3, RBM34, AKR1B10, NAMPT, CLCA1, CRYAB, ALDH3A2, CP, GRIA2, MT1M, STAT3, SLC26A2, TUBB2B, CXCL1, TNIP1, CTSZ, RHOBTB3, PTHLH, CPE, MFAP2, CEACAM7,
PCOLCE2, ITGA6, CA4, GPC3, CD52, SLC26A3, DLK1, RUBCNL, FBN2, POLR2D, SOWAHC, EGFL6, RNASE1, PPL, ZIC1, TDP2, TRPS1, NRIP3, E2F5, KRT14, SPRR1B, PCP4, TGFBI, CD177, GABRP,
DENND1B, LEFTY1, SPRY1, PLA2G2A, ACKR3, MAP2K6, FCER1A, CHGB, ABHD17B, CXCL3, TFDP2, ATP1B3, CYP27A1, FCGBP, PCSK1, ID4, PPBP, FABP1, SLC1A3, PKP1, BEX4, CHKB, CLEC2B, MRPL13, VTCN1,
CNTN1, NDRG1, SPRING1, COL9A3, SERPINA3, SH3BGR, CA2, MAL, HTRA1, MAOA, SCRG1, ID1, KLF6, MUC2, HLA-DQA1, IGFBP2, AQP4, COG7, EPS8L2, CYP4B1, CELSR1, ESRP1, ADGRL2, TALDO1, CHI3L2,
TXN, RFTN1, PLBD1, MXD1, LMO3, PITX1, LYPD3, BTG1, ELL2, FOLR1, FHL1, CD44, HEY1, TUBA4A, FAM30A, HMGCS2, MFAP4, ANXA11, COLEC12, EPAS1, MUC5B, BAALC, CCDC86, NDNF, MS4A12,
KRT23, KLF5, CD9, SPRR1A, BMP7, H2AC6, SPINK4, CD34, MECOM, RHOH, DSTN, NDFIP1, GPR37, PIGR, CXCL5, CXCL14, ISG20, S100A14, LGALS4, GPM6B, CDH3, TPD52L1, CAPRIN1, EXPH5, GPX3,
IL33R, DEPTOR, NREP, DSP, CALML3, ZG16, KRT17, ITPKC, TAGLN2, NOX1, STK38L, MEIS1, RASL12, FOXF1, CHI3L1, ATP1A2, SCNN1B, DSC2, DDAH2, SERPINB1, TMPRSS11E, LAMB3, FOXG1, TLK2

Gene set: NKX2-3
NK2 homeobox 3. This gene encodes a homeodomain-containing transcription factor. The encoded protein is a member of the NKX family of homeodomain transcription factors. Studies of similar proteins in mouse and rat have indicated a potential role in cellular differentiation.[provided by RefSeq, Mar 2010] (NCBI Entrez Gene Database, 159296)
Link: https://ncbi.nlm.nih.gov/gene/159296
